Organism: Mus musculus
Source: Enrichr library Gene Perturbations from GEO
Set type: genes differentially expressed after knockdown, knockout, mutation or overexpression of the named gene
Resource: http://www.ncbi.nlm.nih.gov/geo/

Up-regulated or higher (320):
Zfp652 Gorasp2 Poglut1 Magt1 Fst Tssc4 Tmem218 Arfgap3 Elp6 H2-Aa Slc35b1 Xpo5 Haghl Dnajb9 Tnnc1 Jpt2 Snhg12 Fbxo9 Sars1 Lrrc8d B930093H17Rik Anxa4 Gga2 Bst2 Mcrip1
Ppcs Klf10 Fahd1 Ifi30 Alad Sat1 Angptl6 Trib3 Maged1 Myh2 Insig1 H2-Ab1 Tnni1 Asns Nicn1 Pold4 9330151L19Rik Ssr2 Asic3 Rabl3 Spcs2 Ephx2 Nt5c Cd74 Psat1
Creld2 Akr1b8 Dnajb11 Slc33a1 Cnpy3 C80893 Adipoq Retreg1 Icam4 Agpat2 Stbd1 Lrrc59 Zcchc9 Cipc Arhgef2 Pprc1 2810001A02Rik Vamp7 5830443J22Rik Il15 Hyou1 Xirp1 Mylip Bhlha15 Nipsnap3b
Tubgcp3 Snhg4 Tmed3 Papss1 Kmt5c Tead1 C1ra Acaa2 Tmem107 Ddit3 2610306M01Rik Txndc5 Mfap4 Rad51 Gmppb Snord104 Scnm1 Lmcd1 Kdm8 Lrp4 H3c7 Chrne Myl3 Tcta Coq8a
Fto Rpn2 Tmem248 Sec31a Fads6 Myl2 Sec24d Ppp1r3f Spcs3 Sec23b Stoml1 Aifm2 Calu Gm19710 Fgf1 Cdk5rap3 Mest Sdf2l1 Nqo1 Tagap1 Atf5 Golt1b Mtpap Herpud1 Dbnl
D530037H12Rik Elac2 Ahnak2 Zfp691 Plet1os Tmem68 Ybx2 Scrn2 Tmsb15l Exosc5 Chrna1 Trit1 Tet2 Tsc22d1 Ufl1 C8g P4hb 2410006H16Rik Snhg8 Gm2897 Btbd2 Tmed9 Pgm3 Zfp119b Tmed10
Ldhb Sh2d4a Ift70b Pop7 Nucb2 Slc39a7 Itga7 Ccpg1 Mageh1 Ube2g2 Gstz1 Prr29 Dusp18 Dhcr7 Nupr1 Sec61g Zfp385a Padi2 Ntmt2 Manf Myo5a Cpeb1 Dipk1b Gnptg Cln6
Kdelr2 Eda2r Pycr1 B130052P14Rik Lingo3 Dcaf10 Pdia6 Kcne5 Rhbdl1 Mthfd2 Xpo6 C3 Atf6 Fxyd7 Scd2 Prnd Hsp90b1 Mup7 Dtymk 1110038B12Rik Adamtsl1 Ubiad1 Wbp1 Rab15 Hspb1
GM19970 Aldh18a1 Zfc3h1 Atg13 Tm6sf1 Slc19a2 Calml4 Golga2 E130006N16RIK Trmt10a Hspb7 Ankrd1 Xlr3b Nudt16 Hebp1 Lig4 Gbe1 Ankrd2 H2-Ea Acaca Mtrr Rpl36al Dusp3 Tmem176b Gm5617
Coro6 Plekhf1 G0s2 Hcfc1r1 Sel1l Zfp930 Derl3 Ctsk Lpcat3 Pdcd11 Slc22a23 Egr1 Plcxd2 Galnt7 Snrpa1 Gltp 4633401B06Rik Dcph1 Aldh1l2 Cdr2 Calr Gmppa Hspa13 Snhg6 Extl1
Ficd Atp1b4 Plbd1 Stard3nl Surf4 Cyb561d2 Zfp385b Clec11a Sec22b Ndrg4 Cd248 Gm17586 Mrm1 Mymk Tnnt1 Mid1ip1 Mettl1 3300002P13Rik Wsb1 Aplnr 1700080G18Rik Rgs2 Tnfrsf12a Copb2 H2-Eb1
Uap1 Ddb1 Myh3 Phrf1 Gca Myom3 Neil1 Gm3373 Plin5 Nans Nob1 Mettl9 Cetn3 Cidea P2rx5 Igf2 Foxm1 P3h2 Copa Avil Pex39 Smtnl1 Derl1 Uba5 Nmrk2
Mpeg1 Ppm1j Apln Sbsn Selenos Ush1c Hspa5 Cfd Rom1 Wfs1 2310030G06Rik Amhr2 Cap1 Prmt1 Ift70a1 Ache Adck5 Mtmr2 Pln Pmm1

Down-regulated or lower (280):
Entrep3, 2900064B18Rik, 4930512H18Rik, Dysf, Ppp1r14c, 2310065F04Rik, BE949265, Sox6os, Pik3ip1, Lmod1, Trim13, Mpst, Spp1, Dmac2l, E230008J23Rik, Frzb, Tmcc2, AI426330, Ppp1r27, Mrln, Asb15, Synm, A730009E18Rik, Slc37a4, Tmem100,
Prss23, Jak2, Sgk1, Phkg1, Arhgap44, Mcee, Dagla, Dnase1l1, Immp1l, Gls, Slc22a29, Itgb6, Dis3l, D930003E18Rik, Maob, Wipf3, Chodl, Dtna, Mybph, Irgm2, Sh3rf2, Grtp1, Gpx3, Mafb, Capn3,
Mettl21e, Pitpna, Plaat1, Tlcd3b, Gpt2, Gdpd3, Hjv, Haus1, Park7, Il12a, Psme4, A930018M24Rik, Sox6, Scn4b, Uaca, Smim8, Dexi, Hsd17b10, Rxrg, Junos, Leng1, Prxl2c, Reep1, Polr3gl, 2310014F06Rik,
Polr2l, Ociad2, Mybpc2, Acyp2, Npc1, Oxct1, C330006P03Rik, Kif3c, Lrrc75a, Il18, Sap30l, Unc119, Hint2, Cst6, Atp8a1, Aven, Polk, Mapkapk3, Ube2t, Actn3, Gm14057, Fam78a, Chac1, Tzmp1, Sipa1l3,
Gprc5c, Sfi1, Ddit4, Bloc1s1, Zbtb47, Iqschfp, Ryr1, Amy1, Etfbkmt, Tdrp, Fibin, Popdc1, Dipk1a, Cenpv, Ivd, Lrif1, Asrgl1, Vegfd, Ccn2, H3c14, Ppara, Rnf157, Snhg14, Hbegf, C2cd2,
Josd2, Klhl29, Arrdc2, Ankrd23, BC023105, AW987390, AI314180, Ankrd9, Sidt2, Amd1, S100a9, 4833406M21Rik, 8430426J06Rik, Gbp6, Ctxn3, DUSP13, Art5, Sctr, Tst, Shisa2, Cbfb, Ahnak, Hbb-b1, AW493563, Aimp2,
Ypel3, Aldh6a1, Sncg, Phka1, Npl, Selenoo, Ppp1r13b, Wasf1, Atcayos, Rab13, Rragd, Snca, Optn, Ampd1, Dnajc12, Prkag3, LOC100505173, Cdk19, Tcaim, Ss18l2, Flot1, Hmgn5, Zfp874a, Pttg1, Oard1,
Slc7a8, Gadd45g, Gnptab, Ier3, Asb11, Suox, Cbr2, Tmbim4, Eef2k, Uqcc5, Polr1has, Macrod1, Myh4, Wdsub1, Mgst1, Gstk1, Alas2, Ccng2, BC002189, Hmgb3, Atp13a5, Opn1mw, Inca1, Mrpl23, Ankrd37,
Rbfox1, Asb14, Mmd, Lrtm1, Kcnc4, Apol11b, Pigbos1, Tm7sf2, Fgl2, Pink1, Sobp, Rhou, Rock2, Ndufb1, Lnx1, Stxbp4, Smox, Tmem126a, Kcnb1, Ccdc146, Pcmtd1, Actr3b, Hsph1, Sir2l1, Fam131a,
Adprhl1, Ntf5, Tmem160, Kiz, Cish, Atl2, Golm1, Ddit4l, Pak1, Socs2, Smad3, Spns2, Casp12, Adig, Lbx1, Mss51, Pcbp4, S100a8, Thbs4, Cyp4f39, Zfp979, Abcb4, Cdkn2d, Fsaf1, Slc30a2,
Tspan8, Dyrk2, Atp2b3, Rcan1, Styx, Egflam, Tmod4, Inha, St3gal5, Kcnj12, Frat2, Ctnnbl1, Hnmt, Smarcd3, Ppm1k, Ces1d, Rev1, Slc15a5, Abcb6, Fundc2, Kcng4, H2-Q7, Riiad1, Me1, Rex1bd,
Dglucy, BC030308, Otud1, Cebpd, Myoz1

Gene list: H6pd KO mouse GSE10347 sample 630
Study: GSE10347
